Organism: Homo sapiens
Source: DSigDB
Evidence: expression signature from Connectivity Map microarrays

Up in MCF7 cells (3):
- IFI27 (interferon alpha inducible protein 27)
- IFI6 (interferon alpha inducible protein 6)
- ISG15 (ISG15 ubiquitin like modifier)

Up in PC3 cells (5):
ATXN7L3B, BAX, RPS11, TRMT2B, XRCC2

Compound: bemegride
